Set: MRTO4
Species: Homo sapiens
Database: Harmonizome dataset LINCS L1000 CMAP CRISPR Knockout Consensus Signatures
Description: mRNA turnover 4 homolog (S. cerevisiae). This gene encodes a protein sharing a low level of sequence similarity with ribosomal protein P0. While the precise function of the encoded protein is currently unknown, it appears to be involved in mRNA turnover and ribosome assembly. [provided by RefSeq, Jul 2008] (NCBI Entrez Gene Database, 51154)
Link: https://ncbi.nlm.nih.gov/gene/51154
Set type: gene perturbation
Association: gene-gene associations by differential expression of gene A following perturbation of gene B
Measurement: gene expression by L1000 assay

Increased expression (250):
CHAC1, TFPI2, BAMBI, HTRA1, LXN, LBH, PAN2, AKR1B1, AGTR1, ASS1, PLK2, ALDH1A1, CCNA1, LPAR6, AKR1C2, TM4SF1, NPY1R, OXA1L, TRIB2, KLF10, DKK1, DEPTOR, TGFBI, ANXA1, ACTA2,
IFIT1, STC1, CASP10, AKR1C3, SPATS2L, IDO1, PLAT, TSPAN7, VEGFC, ACP5, TADA2A, CD38, RND3, JCHAIN, PEG10, ASNS, XYLT1, IFI27, GNAS, H2BC5, IFI44L, TNFSF10, NID2, LGALS3BP, SERPINE2,
CDH6, CP, RGS4, MUC16, UCHL1, GJA1, AKR1C1, F2RL1, SERPINB2, CEACAM1, CD69, NAV3, CDH2, GADD45A, GIMAP6, MET, SUN1, CAV1, PTN, OAS2, AOC1, GALC, ZBTB10, MX1, AP1S2,
SCN3A, PTHLH, CDCA4, SH3BP4, MMP10, TPBG, HOXD1, FXYD2, IFI44, TGM2, FRMD4B, DEFB1, ADM, CFI, FCGR2B, RALB, INHBB, PROM1, MTIF2, IGFBP5, SMPDL3A, FST, CFB, CXCL10, ASRGL1,
ATF4, GALNT3, TRIM29, LY96, SERPINA5, ALDH1A2, KYNU, REG1A, JARID2, G0S2, NMRK1, TRIP6, NPC2, IER5, LGALS3, GPRC5B, IFI6, SRPX, S100A10, ARMCX2, GCNT3, CEBPG, PRAME, VEGFA, H2AC6,
KCNJ16, FGB, CCL20, TMEM140, GAS6, CXCL11, ALDH8A1, TST, OAS1, EVI2A, VCAM1, MID1, ST6GAL1, IFITM1, IFIT5, RGS10, RRAGA, CTSD, FABP5, FGFBP1, RTP4, SNHG32, SSX1, ELF3, ITGA4,
TIMM22, NAB1, SLC17A3, DIPK1A, PHLDA1, BHMT, CDC42EP3, GABRP, INPP4B, ANXA4, ADD3, CDKN1A, HSPA2, ALOX5, HSPA12A, ARL4C, GLS, HDAC9, PID1, IRF1, OLFML3, PLAU, C3, LIF, POLR2D,
VCAN, ITGB4, CNN1, ZFP36L2, MAGEA3, BTF3P11, TNC, LCN2, ELOVL2, EFNB2, THSD7A, RPS27L, LAMC2, CYBA, CPA3, SLC35G2, DIP2C, ADAMTS1, C1GALT1, PBLD, THBS1, PNOC, GPX2, CD48, CAPN3,
STC2, UPK1B, KLK10, HSD17B12, HLTF, UGT2B28, SLC6A14, MYO5A, IFITM2, OSBPL10, TRIM8, DGKA, SNAI2, FXR1, BICC1, CAV2, DUSP14, IGFBP4, PTGER2, DUSP5, GSTA1, RNF144A, GPNMB, CALB1, SUPV3L1,
DDIT3, AHNAK2, IGF1R, CEP15, HSPA6, LAMB1, SGCE, CSRNP2, RAI14, PFDN4, ATF3, TAX1BP3, COCH, MAST4, GSAP, RGS2, COL15A1, SLC3A2, SLCO4C1, DNMBP, KLK11, CAST, IGFBP6, C1orf54, CNIH1

Decreased expression (250):
MAP7, STAT3, DNAJA3, HOPX, S100A7, CLU, TCTA, SLC5A6, CHI3L1, LCP1, RAB25, CALML5, NPEPL1, AMDHD2, STXBP2, MYBL2, WDR7, CD36, CACNA2D2, SDC2, S100A8, BMP4, EEF1A2, DMD, PRPF4,
DSG1, GLTP, DSP, AURKB, EIF4G1, FRY, SFTPB, RRM2, RAB11FIP1, RAD23B, RAB20, ASF1B, FKBP5, LIMCH1, UBQLN2, SLC19A1, GLUL, GAB2, LPCAT1, ANOS1, PER1, FASN, PAFAH1B1, SELENOP, EXPH5,
PCLAF, COL3A1, RHOB, P4HB, PTCH1, CRLF1, PDZD2, LMO3, CD164, HAMP, TSC22D1, MREG, ASCL1, TLR4, MCM2, FNBP1, XPO7, NRGN, AZGP1, BPIFA1, KLHL23, DYNLT1, GINS1, CLIC3, RASSF2,
RNASE2, FGFR1, RBM38, SSBP2, LORICRIN, CDS1, VIPR1, MYL1, ELANE, AZU1, MGRN1, BST2, PAQR6, LAMP5, BRD4, CYB5A, RFTN1, AKAP8, SLC26A2, MEIS2, CGA, PRKCZ, ENOPH1, LY6D, PLEK,
NBPF10, SPINK5, U2AF1, ADA, PRKCD, EIF5A, TYMP, NTRK2, ADGRE2, MYL9, PDE3B, MMP9, CCKBR, TACC1, PGC, METRN, IMPA2, SKI, ALDH3A2, DSC2, F13A1, DICER1, CRABP2, APMAP, MMP2,
DHFR, PTK7, ALDH5A1, ATP2A3, SCAMP1, KRT1, NQO1, CBFA2T3, PDE10A, CHST2, GUCY2C, BCAR3, DSTN, HNRNPA3, KRT18, DSC1, POLR3K, RAPSN, CPE, TMEM45A, HYOU1, PSMC3, EMP2, SLURP1, SLC24A3,
RAB29, WASHC5, SYBU, PAX6, KCND3, HELLS, SULT1A1, SLCO4A1, LOXL1, SMYD3, DRAM1, TLE2, PRKDC, VAMP8, AKR7A2, PDIA3, SPRR2B, RPS6KA5, RXRA, EZR, PDK3, CBX6, SPTSSA, NR2F1, NSMF,
BSPRY, ATP1A1, RABL6, S100P, NVL, MRPS14, SLC1A3, BLNK, HSPA4L, ST3GAL1, AHCYL1, MAN1A2, ATAD2, DDHD2, CNPY3, SLC35E1, KLF6, FUS, MRPL13, ARHGEF4, S100A9, ADGRE1, CDCA3, GABARAPL2, ABCA2,
CFD, FTH1, RAD51AP1, ABCA3, NBEAL2, CD40, PDPK1, MANF, SERPINB4, CAPZB, GLO1, PIK3C2B, ITGA2B, KLF9, DIO2, RUVBL1, AKAP11, GTSE1, LIG1, CAD, SLC43A3, SLC39A8, FLNA, UBE2I, CST3,
LRRFIP1, OTULINL, ZBED1, TMC6, PLA2G4A, RNF130, ROR2, MCM6, MAPK1, SPARCL1, EPB41L4B, EPHX3, WDR76, IVD, ORM1, REEP1, GPSM2, TCF3, HILPDA, NADK, SIRT3, PDAP1, BSG, KLF13, TCOF1
